Organism: Homo sapiens
Source: Harmonizome dataset LINCS L1000 CMAP Signatures of Differentially Expressed Genes for Small Molecules
Set type: small molecule perturbation
Association: gene-small molecule associations by differential expression of gene following small molecule perturbation
Measurement: gene expression by L1000 assay

Increased expression (12):
TOB1, SEMA3C, RHCG, IGLV2-23, HACD2, 1060P11.3, FBLN1, SLC25A14, DEFB1, CXCL12, TMT1A, IGLJ3

Decreased expression (9):
- AZGP1 (alpha-2-glycoprotein 1, zinc-binding)
- ENPP1 (ectonucleotide pyrophosphatase/phosphodiesterase 1)
- NKX2-1 (NK2 homeobox 1)
- NRCAM (neuronal cell adhesion molecule)
- ORM1 (orosomucoid 1)
- SERPINA1 (serpin family A member 1)
- SHB (SH2 domain containing adaptor protein B)
- TMEM158 (transmembrane protein 158)
- VNN1 (vanin 1)

Gene list: BRD-K09631521_-666_MCF7_6.0_h_10.0_um
